# flunisolide-3923

Organism: Homo sapiens
Source: Harmonizome dataset CMAP Signatures of Differentially Expressed Genes for Small Molecules
Set type: small molecule perturbation
Association: gene-small molecule associations by differential expression of gene following small molecule perturbation
Measurement: gene expression by microarray

Increased expression (97):
ABCG4, ACKR1, ACVR1B, BIRC7, BLK, BTN2A2, CABP2, CACNB1, CAV3, CCDC85B, CD244, CD86, CDK19, CEP112, CLCA2, CLEC3B, COL1A1, COLGALT2, CTNS, CXCR4, CYP4F12, DBP, DHRS7, DOCK6, DRD5,
EFCAB6, EMP1, EMX1, EPS8L3, EVI2B, FABP2, FAM66D, FGF1, FGF16, FGF4, FXYD2, GABBR1, GRIA4, GRIN2A, HEXA-AS1, HSPB6, IFIT5, IFNA14, IGF1, KALRN, KCNA5, KPLCE, KRT6B, LGALS8, LIME1,
MAS1, MEGF8, MID1, MIER2, MMP8, MST1R, MYL10, NEUROD1, NTRK2, PHOX2A, PHOX2B, PIN1P1, PMS2P3, POU6F2, PPP2R1B, PRKCB, PSAT1, RARB, REC8, RECQL5, RUNX1T1, SAFB, SCUBE3, SEZ6L, SFTPB,
SLC39A9, SLC7A8, SMG7-AS1, SSX3, SYDE1, TBC1D2, TBC1D8, TBCD, TCF3, TMEM176A, TMEM40, TNFRSF4, TNK2, TRPV2, TUBA3C, UBA6, USH1C, USP22, VCAN, VDR, ZIM2, ZNF639

Decreased expression (98):
CPA4 RAD54L2 CASP3 B3GNT2 GPR143 TRAIP FOXD1 NKAIN1 BBC3 HSF1 ATAT1 CHKB IRF2BP1 SCN1B CLSPN RPL10L RNF125 CRELD1 FOXC1 CDHR2 ZNF750 TRIM36 TUBA3D PLAC1 SDC3
FBXO31 BMERB1 HCN2 ZBTB33 RIPK1 MAP3K2 DBNDD1 TMEM209 ETNK2 HCAR3 PITPNM1 MOB3B DOCK1 ARHGEF1 MRPS18C ZNF324 BGLAP TLN1 PLCD1 MRPL41 DIXDC1 DNAL4 MSANTD2 CAPN15 IKZF5
SLC52A1 TMEM183A SLC9A8 SLC2A11 CYP2J2 QPCTL CDK18 NFKBIL1 LZTS3 RAB40C ATP6V0A4 TMLHE LYPD1 SLC25A23 BRINP2 UBQLN4 MFGE8 LRP3 ACSBG2 ACIN1 KIAA0319L AKT2 CFHR4 MTA2 MED15
SSTR4 PIM2 KCNN1 H2AC13 PTPRU SLC16A4 PLA2G4C MAZ RHOBTB2 ZNF862 SERPINB5 AEN GPRC5D APLP1 NDE1 KHDRBS3 FLJ22184 ADAMTS13 UPP1 TSNAXIP1 EHMT1 RAB40AL RPA4
